All ammino acids deprivation 24  GSE62673 mcf7:212
Homo sapiens, Enrichr library MCF7 Perturbations from GEO

Study: GSE62673
Set type: genes differentially expressed in MCF7 cells after a perturbation
Resource: http://www.ncbi.nlm.nih.gov/geo/

Up-regulated or higher (277):
BBC3 ZNF263 PFKFB3 MIR22HG MARCHF8 PHGDH SLC7A11 EOLA2 LOC100509764 ZNF140 DNAAF1 DRAM1 TSPAN12 PNRC1 DNASE1L2 GOLPH3L GLRX SYF2 SULF1 DHRS3 STOM TST AKR1C2 ANKRD28 RAMP1
DDIT3 RSL24D1 RBM15 KLF4 PSD3 CEBPB CCNG1 RBM3 FHL1 CAPN9 TIMP3 CSGALNACT1 GPR87 ANXA3 SLC26A2 GSTA4 BTG2 APOD ZFYVE26 PPP1R15A ID4 FANCF RND3 ATF4 AQP3
MAT2A AHR TRIB3 TNFSF10 DHRS2 TCF7L1 AKR1C1 ZNF282 ADGRG6 INHA CEMIP2 FRAT1 TGFBI SELENBP1 GDF15 TNFRSF10C ADPRM FLVCR2 SLC3A2 ZSCAN16 BBOF1 IGSF3 EFNA1 HECA VEZF1
KLK6 HPGD PGCKA1 PSCA NR4A2 ANK3 AFTPH YPEL5 IFIT1 YARS1 IRS2 MGLL R3HDM2 RAB9A OAS1 BCL6 INHBB FOXN3 KRT23 CCNG2 VEGFA SLC7A5 MYCL CLK1 ABCA1
KLF11 PLA2G10 AKR1C3 CCL20 LZTFL1 STARD13 GSTM3 FAM13B IER5 HOXC13 RETREG2 SOX3 TYRP1 MTUS1 MEX3C CD55 IGBP1 AMOTL2 RASGRP1 SDC4 PGRMC2 TBC1D2 FRAT2 RTN2 BAG1
LIMA1 BCL2L1 EIF1 TNS3 MAP3K8 TXNIP CD44 TMCC1 RPS6KA2 MGAT4A FAM21D SNHG32 KLF10 LMCD1 DIS3 SIRT1 KRT81 HMOX1 XPOT ITGB5 DYRK1B TSC22D3 EIF4B SCUBE2 ATP2B1
ZHX2 CLIP1 RSL1D1 PBXIP1 THG1L SHMT2 CARS1 H1-0 MVP TMEM268 LRIG1 NFKBIL1 ASS1 CITED2 RHOQ ARHGAP12 BMERB1 SLC25A36 DUSP5 PTENP1 NFIL3 SCCPDH MXD4 ZNF750 VTCN1
EPAS1 RSBN1 ID3 SGPP1 MAFB EFEMP1 GLCE APOLD1 ZDHHC7 LAMP3 SLC38A2 ANKRD10 ASNS KIAA0513 HERPUD1 FILIP1L HDAC5 TCEAL1 SERPINE2 TRPS1 TNFAIP3 NEAT1 AGA ATP8A1 TANC2
GDPD3 GPRC5A DPYD PTPRE KAT2B ID2 EFHD1 NOP53 ADM MAOA MARF1 S100P KDM7A ZNHIT2 CCN5 MYLIP SARS1 FGF13 LYPD1 STC2 SPOCK1 N4BP3 SASH1 TRIM8 AOPEP
KDM5B PCK2 WDR45 ABAT ELAPOR1 RIN2 LETMD1 ULK1 NR3C1 CD59 DSP CHAC1 EOLA1 RFX5 ABCG1 GPD1L IGFBP3 UFM1 MATN3 NEDD9 OXTR BTG1 CLGN FAXDC2 NCK2
KLHL24 SLC6A14 INPP1 SIK1 PP14571 SLC2A10 CAV1 ADGRG1 FAM89B GRN IRF7 NAV2 SLC24A3 H2AC25 WHRN PARP6 CXCR4 LOC100509558 DDX43 SLC1A2 PHLDA3 ATXN1 PLGLA COL21A1 XYLT1
SLC35E2B ATF3

Down-regulated or lower (323):
ACACA, ACAT2, ACOT13, ACOT7, ACOX2, ACTG2, ALDH9A1, ALDOC, ANKRD13C-DT, ANP32E, AP1G1, APOO, ARL2, ASCL1, ASF1B, ATAD2, ATP5MC1, ATP5MC3, AURKB, BAG2, BARD1, BDH1, BLM, BLVRB, BRCA1,
BRCA2, BRINP2, BRIX1, BTG3, C17orf75, C9orf40, CAMK1, CAMTA1, CBR3, CBX5, CCDC15, CCNA2, CCNB2, CCND3, CCNE1, CCNE2, CDC25A, CDC45, CDC6, CDC7, CDK1, CDK5, CENPI, CENPM, CENPN,
CENPQ, CENPS, CENPU, CHEK1, CHEK2, CHRNA5, CKLF, COCH, COQ3, CORO1A, CORO1C, CPAP, CRABP1, CRELD2, CSE1L, CSRP2, CTNNAL1, CTPS1, CYB5B, CYP51A1, DARS2, DCAF17, DHCR7, DHRS11, DLAT,
DLEU1, DLEU2, DLGAP5, DNA2, DNMT1, DNMT3B, DONSON, DSN1, DTL, DTYMK, DUT, EAF2, EBP, EIF2B3, ELOVL6, ERCC6L, ESPL1, EXO1, EXOSC8, EXOSC9, EZH2, FA2H, FABP5, FABP6, FADS1,
FAH, FAM216A, FANCG, FANCI, FANCL, FDFT1, FDPS, FEN1, FERRY3, FGFR4, FH, FIRRM, FJX1, GALE, GCAT, GCH1, GDF1, GEMIN2, GET1, GINS1, GINS2, GINS3, GINS4, GLO1, GLRX2,
GMNN, GNG4, GPN3, HADH, HAT1, HAUS7, HELLS, HJURP, HMGCS1, HPRT1, HSD17B6, HSPA14, HSPA2, HSPA4L, HTRA1, IDI1, INSIG1, ITGB3BP, KAT2A, KIF2C, KLHL7, KREMEN2, LAS1L, LDLR, LHX2,
LMNB1, LOC81691, LRP8, LSM6, MAD2L1, MAGOHB, MAP3K6, MBNL3, MCM10, MCM2, MCM3, MCM4, MCM5, MCM6, MCM7, MCUB, MELK, MICA, MICB, MIS18A, MLH1, MLLT11, MNS1, MPC1, MRPL17,
MRPL39, MSH2, MSMO1, MTHFD1, MYBL2, NAA15, NCAPD3, NCAPG, NCAPG2, NCAPH, NCS1, NDC80, NDUFB6, NDUFS1, NEIL3, NELL2, NES, NMU, NOP56, NPM3, NQO2, NR5A2, NRGN, NUDT1, NUP107,
NUP155, NUP37, NUP62CL, NUP85, NUP93, ODC1, OIP5, ORC1, ORC6, OXCT1, P2RY2, PANX1, PARP2, PBK, PCNA, PCP4, PCYOX1L, PCYT2, PDK3, PDSS1, PFKP, PIMREG, PIN1, PIR, PLCG2,
PNP, POLA1, POLA2, POLD1, POLD2, POLE2, POLQ, POLR3K, PRPS1, PSMB3, PSMB6, PSMC1, PSMC3, PSMC4, PSMD1, PSMG1, PYGL, QDPR, RAB23, RAD51, RAD51AP1, RAD54B, RAD54L, RBL1, RBM14,
RECQL4, RET, RFC2, RFC3, RFC4, RFC5, RIBC2, RIDA, RNASEH2A, RPA3, RPP30, RPP40, RRM1, RRM2, S100A9, SAMHD1, SCD, SCML1, SEC61A2, SELENOW, SFN, SHCBP1, SKP2, SLC16A6, SLC20A1,
SLC25A1, SLC25A10, SLC25A15, SLC2A4RG, SMC2, SNRNP25, SNRPA1, SPAG5, SPC25, SPDL1, SQLE, SREBF1, SRM, SRR, ST6GALNAC4, SUCLG1, SUV39H2, TAF13, TBCCD1, TEX30, THYN1, TIPIN, TK1, TMEM121, TMSB15A,
TOR3A, TRIP13, TUBA1A, TUBA1B, TUBA3C, TUBA3D, TUBA4A, TUBB, TUBB6, TUBG1, UCHL5, UFD1, UGT2B17, UNG, UTP20, VRK1, WDHD1, WDR76, ZMYM1, ZMYM3, ZNF267, ZWILCH, ZWINT
